Adenine_COLO 205
Homo sapiens, Harmonizome dataset Tahoe Therapeutics Tahoe 100M Perturbation Atlas

Adenine perturbation in COLO 205 cell line (Tahoe Therapeutics)

Set type: drug perturbation
Association: gene-drug perturbation associations by differential expression of gene following drug perturbation
Measurement: gene expression by RNA-seq

Increased expression (100):
EPSTI1, STS, RNF213, CHST11, RABGAP1L, MX1, RAD51B, ATP11A, TRIO, PHF3, MAP3K5, SAMD12, EPHB2, BCL2L1, BICRAL, LPP, PARP4, DDX60L, ABCA1, RIGI, TNS4, MLPH, ATP10B, AGAP1, MACF1,
IMMP2L, STAT1, PTK2, STK24, OARD1, SPRED1, MAP7, MYH9, PRKCE, PLSCR1, BTBD9, IGF1R, DOCK1, ARHGAP26, PITPNC1, CEMIP2, RBM26, HNRNPU, DIAPH1, ETV6, HDAC4, LYZ, PTPN12, TRERF1, RALGAPA2,
SH3RF1, LRBA, GPCPD1, ITGA6, SH3PXD2A, IFIT3, UGGT2, EIF2AK2, TMEM45B, TMEM62, MYO5B, TBL1XR1, LRCH1, TXNRD1, SPATA6L, GSK3B, NCOR2, ABHD17C, ZHX2, MX2, SAMHD1, LUC7L2, KIF16B, ANXA11, PARP14,
HUWE1, DGKH, MYCBP2, HIVEP2, IFNGR1, EXOC4, PTGR1, FAT1, GCNT3, PADI1, PHC3, OAS3, PRKG1, GOLPH3, PLOD2, EFNA5, CCND3, OGT, TMPRSS2, SP100, AOPEP, SEPTIN9, VPS13B, SPTAN1, MYO1D

Decreased expression (100):
- TPT1 (tumor protein, translationally-controlled 1)
- HSP90B1 (heat shock protein 90 beta family member 1)
- GAPDH (glyceraldehyde-3-phosphate dehydrogenase)
- HSPA5 (heat shock protein family A (Hsp70) member 5)
- B2M (beta-2-microglobulin)
- LMO7 (LIM domain 7)
- HLA-B (major histocompatibility complex, class I, B)
- MBNL2 (muscleblind like splicing regulator 2)
- SQSTM1 (sequestosome 1)
- MYO1E (myosin IE)
- ATP1B1 (ATPase Na+/K+ transporting subunit beta 1)
- NDRG1 (N-myc downstream regulated 1)
- EIF1 (eukaryotic translation initiation factor 1)
- EZR (ezrin)
- EGR1 (early growth response 1)
- PERP (p53 apoptosis effector related to PMP22)
- FTL (ferritin light chain)
- PDIA3 (protein disulfide isomerase family A member 3)
- PTMA (prothymosin alpha)
- RPL35A (ribosomal protein L35a)
- H1-0 (H1.0 linker histone)
- LOC102724023 (glutamine amidotransferase class 1 domain containing 3B)
- UBC (ubiquitin C)
- IFI6 (interferon alpha inducible protein 6)
- RAB7A (RAB7A, member RAS oncogene family)
- RPS6 (ribosomal protein S6)
- INTS6 (integrator complex subunit 6)
- IRF1 (interferon regulatory factor 1)
- RPLP1 (ribosomal protein lateral stalk subunit P1)
- RHOBTB3 (Rho related BTB domain containing 3)
- P4HA1 (prolyl 4-hydroxylase subunit alpha 1)
- RPL34 (ribosomal protein L34)
- ZKSCAN1 (zinc finger with KRAB and SCAN domains 1)
- PKM (pyruvate kinase M1/2)
- SCD (stearoyl-CoA desaturase)
- MORF4L2 (mortality factor 4 like 2)
- ERN1 (endoplasmic reticulum to nucleus signaling 1)
- IFI27 (interferon alpha inducible protein 27)
- RPL19 (ribosomal protein L19)
- KLF6 (KLF transcription factor 6)
- ANXA2 (annexin A2)
- ARL6IP1 (ARL6 interacting reticulophagy regulator 1)
- NFAT5 (nuclear factor of activated T cells 5)
- GCLC (glutamate-cysteine ligase catalytic subunit)
- P4HB (prolyl 4-hydroxylase subunit beta)
- TNFRSF10B (TNF receptor superfamily member 10b)
- HLA-C (major histocompatibility complex, class I, C)
- DNAJC3 (DnaJ heat shock protein family (Hsp40) member C3)
- TMSB10 (thymosin beta 10)
- PABPC1 (poly(A) binding protein cytoplasmic 1)
- S100A10 (S100 calcium binding protein A10)
- RAB1A (RAB1A, member RAS oncogene family)
- CANX (calnexin)
- RRBP1 (ribosome binding protein 1)
- RPS19 (ribosomal protein S19)
- LOC112694756 (uncharaterized LOC112694756)
- FOS (Fos proto-oncogene, AP-1 transcription factor subunit)
- FNDC3A (fibronectin type III domain containing 3A)
- RPL12 (ribosomal protein L12)
- ABLIM1 (actin binding LIM protein 1)
- MT2A (metallothionein 2A)
- GOLGB1 (golgin B1)
- CXCL8 (C-X-C motif chemokine ligand 8)
- VDAC1 (voltage dependent anion channel 1)
- TOP2A (DNA topoisomerase II alpha)
- ZMYND8 (zinc finger MYND-type containing 8)
- AGR2 (anterior gradient 2, protein disulphide isomerase family member)
- AHI1 (Abelson helper integration site 1)
- S100A6 (S100 calcium binding protein A6)
- UGDH (UDP-glucose 6-dehydrogenase)
- YWHAZ (tyrosine 3-monooxygenase/tryptophan 5-monooxygenase activation protein zeta)
- JUN (Jun proto-oncogene, AP-1 transcription factor subunit)
- DNAJC15 (DnaJ heat shock protein family (Hsp40) member C15)
- SEC31A (SEC31 homolog A, COPII component)
- HLA-A (major histocompatibility complex, class I, A)
- RPL23 (ribosomal protein L23)
- SPTBN1 (spectrin beta, non-erythrocytic 1)
- DSTN (destrin, actin depolymerizing factor)
- RPS8 (ribosomal protein S8)
- H3-3B (H3.3 histone B)
- ARID4B (AT-rich interaction domain 4B)
- ANKHD1 (ankyrin repeat and KH domain containing 1)
- CSTB (cystatin B)
- TXNIP (thioredoxin interacting protein)
- AREG (amphiregulin)
- GFPT1 (glutamine--fructose-6-phosphate transaminase 1)
- LCN2 (lipocalin 2)
- TRIM2 (tripartite motif containing 2)
- ZFP36L1 (ZFP36 like 1 zinc finger CCCH-type)
- ZSWIM6 (zinc finger SWIM-type containing 6)
- EPS8 (EGFR pathway substrate 8, signaling adaptor)
- GNAS (GNAS complex locus)
- DDIT3 (DNA damage inducible transcript 3)
- ENO1 (enolase 1)
- MACC1 (MET transcriptional regulator MACC1)
- HDLBP (high density lipoprotein binding protein)
- EPCAM (epithelial cell adhesion molecule)
- LMAN1 (lectin, mannose binding 1)
- PLIN2 (perilipin 2)
- ERO1A (endoplasmic reticulum oxidoreductase 1 alpha)
